Organism: Homo sapiens
Source: Harmonizome dataset CMAP Signatures of Differentially Expressed Genes for Small Molecules
Set type: small molecule perturbation
Association: gene-small molecule associations by differential expression of gene following small molecule perturbation
Measurement: gene expression by microarray

Increased expression (99):
AGPAT4, AQP9, AREG, ARK2N, ATF7IP, ATP1B1, BIRC3, BTBD18, C21orf91, CCL20, CCL4, CCNT1, CD83, CLEC4A, CRCP, CREM, CRK, CXCL2, CXCL3, DUSP2, EED, EGR1, FCAR, FLCN, FOS,
FOSB, G0S2, GEM, GPATCH2, H4C3, HBEGF, IL1A, IL1B, KANSL1L, KAT6A, KDM4C, KHDRBS1, KLHL24, LDLR, LONRF3, LPAR2, LRRC37A3, MAFF, MAP3K8, MARCKS, MKI67, MTF1, N4BP2L2, NFAT5, NFKB2,
NFKBIA, NFKBIE, NFYA, NIPBL, NR4A1, NR4A2, NR4A3, NUMA1, NUP58, PANK4, PAPOLA, PCBP2, PDE4B, PER1, PHACTR1, PPP1R15A, PPP4R3A, PSPC1, PTGS2, PTX3, RABGAP1, RBM4, REL, RELB, RND1,
RPA4, RSRC2, SAT1, SFPQ, SKIL, SMC4, SON, STAM, SULT1A2, TAF1D, THBS1, TIPARP, TM2D1, TNFAIP3, TNFAIP6, TOB2, TRIM38, TXNIP, VCPIP1, WASL, ZC3H12A, ZFAND6, ZNF143, ZNF335

Decreased expression (99):
NFE2, MED7, ERI2, SLC35E3, URB2, PIK3C2B, STARD7, ZNF302, MAK16, RWDD2B, ZNF23, ARMCX5, PAGR1, CYREN, DEAF1, FANCE, GIMAP6, CREB3, TM2D3, WDR3, NKAPD1, MIS18A, FADD, NUDT6, MRPL58,
TEFM, ZBTB24, PLEKHA2, CX3CR1, MRPL17, MSL1, XPC, PRIM1, DDX50, ZNF7, DNAJA3, TST, PRMT5, FPGT, DNAAF2, NMI, KBTBD11, CBR1, AKIP1, ZNF573, RARS1, TRIB3, TWNK, RSAD1, RRS1,
ADM, WDR41, ADAT1, GPRC5C, NETO2, EFL1, PALB2, TPBG, INHBE, CCNE2, CCL2, PSMG1, OXSM, FANCF, UBL4A, ADORA2B, TMEM186, HPS6, MYC, CEBPA, JRKL, POGK, MSRB1, MKKS, KIFAP3,
MOCS2, NAGK, RMND1, MRPL15, EMC2, CHST12, NMRK1, ZBED5, PRR3, CUTC, NEDD4, CCNA1, POP1, NDST2, LRRC8D, GTF2E1, CDKN2C, CHAC1, DCLRE1A, RDH14, PRDM13, DET1, PAAF1, SNX17

Gene set: ouabain-1302
